Organism: Homo sapiens
Source: Enrichr library LINCS L1000 Chem Pert
Set type: genes differentially expressed after treatment with a drug or compound
Resource: https://clue.io/

Up-regulated or higher (95):
- ABCC3 (ATP binding cassette subfamily C member 3)
- AHNAK2 (AHNAK nucleoprotein 2)
- ASMTL (acetylserotonin O-methyltransferase like)
- ASS1 (argininosuccinate synthase 1)
- ATF4 (activating transcription factor 4)
- ATP6AP1 (ATPase H+ transporting accessory protein 1)
- ATP6V1E1 (ATPase H+ transporting V1 subunit E1)
- BHLHE41 (basic helix-loop-helix family member e41)
- CBLB (Cbl proto-oncogene B)
- CD55 (CD55 molecule (Cromer blood group))
- CXCL5 (C-X-C motif chemokine ligand 5)
- CXCL8 (C-X-C motif chemokine ligand 8)
- CYP51A1 (cytochrome P450 family 51 subfamily A member 1)
- DDIT3 (DNA damage inducible transcript 3)
- DHCR24 (24-dehydrocholesterol reductase)
- DLK1 (delta like non-canonical Notch ligand 1)
- DNAJB1 (DnaJ heat shock protein family (Hsp40) member B1)
- DNAJB2 (DnaJ heat shock protein family (Hsp40) member B2)
- EFNA1 (ephrin A1)
- EIF2AK3 (eukaryotic translation initiation factor 2 alpha kinase 3)
- FADS1 (fatty acid desaturase 1)
- FAM50A (family with sequence similarity 50 member A)
- FDFT1 (farnesyl-diphosphate farnesyltransferase 1)
- FDPS (farnesyl diphosphate synthase)
- FTH1 (ferritin heavy chain 1)
- GABRE (gamma-aminobutyric acid type A receptor subunit epsilon)
- GLRX (glutaredoxin)
- GRB10 (growth factor receptor bound protein 10)
- HBP1 (HMG-box transcription factor 1)
- HMGCR (3-hydroxy-3-methylglutaryl-CoA reductase)
- HMGCS1 (3-hydroxy-3-methylglutaryl-CoA synthase 1)
- HMOX1 (heme oxygenase 1)
- HOXD1 (homeobox D1)
- HS1BP3 (HCLS1 binding protein 3)
- HSD17B7 (hydroxysteroid 17-beta dehydrogenase 7)
- HSPA6 (heat shock protein family A (Hsp70) member 6)
- ICAM1 (intercellular adhesion molecule 1)
- IDI1 (isopentenyl-diphosphate delta isomerase 1)
- IER3 (immediate early response 3)
- INSIG1 (insulin induced gene 1)
- IRS2 (insulin receptor substrate 2)
- ISG20 (interferon stimulated exonuclease gene 20)
- ITPR3 (inositol 1,4,5-trisphosphate receptor type 3)
- KLHL24 (kelch like family member 24)
- KYNU (kynureninase)
- LDLR (low density lipoprotein receptor)
- LPCAT1 (lysophosphatidylcholine acyltransferase 1)
- LPIN1 (lipin 1)
- LSS (lanosterol synthase)
- MAFF (MAF bZIP transcription factor F)
- MAFG (MAF bZIP transcription factor G)
- MAP1LC3B (microtubule associated protein 1 light chain 3 beta)
- MSMO1 (methylsterol monooxygenase 1)
- NAMPT (nicotinamide phosphoribosyltransferase)
- NEAT1 (nuclear paraspeckle assembly transcript 1)
- NEFL (neurofilament light chain)
- NEU1 (neuraminidase 1)
- NKX2-1 (NK2 homeobox 1)
- NPC1 (NPC intracellular cholesterol transporter 1)
- NSDHL (NAD(P) dependent 3-beta-hydroxysteroid dehydrogenase NSDHL)
- OSER1 (oxidative stress responsive serine rich 1)
- PGGHG (protein-glucosylgalactosylhydroxylysine glucosidase)
- PIK3IP1 (phosphoinositide-3-kinase interacting protein 1)
- PMAIP1 (phorbol-12-myristate-13-acetate-induced protein 1)
- POR (cytochrome p450 oxidoreductase)
- PPP1R15A (protein phosphatase 1 regulatory subunit 15A)
- QPRT (quinolinate phosphoribosyltransferase)
- RABGGTB (Rab geranylgeranyltransferase subunit beta)
- RB1CC1 (RB1 inducible coiled-coil 1)
- RELB (RELB proto-oncogene, NF-kB subunit)
- RIOK3 (RIO kinase 3)
- SAT1 (spermidine/spermine N1-acetyltransferase 1)
- SC5D (sterol-C5-desaturase)
- SCD (stearoyl-CoA desaturase)
- SFRP4 (secreted frizzled related protein 4)
- SFTPA2 (surfactant protein A2)
- SFTPB (surfactant protein B)
- SFTPC (surfactant protein C)
- SLC12A7 (solute carrier family 12 member 7)
- SLC2A3 (solute carrier family 2 member 3)
- SLC34A2 (solute carrier family 34 member 2)
- SOD2 (superoxide dismutase 2)
- SPAG9 (sperm associated antigen 9)
- SQLE (squalene epoxidase)
- SQSTM1 (sequestosome 1)
- ST13 (ST13 Hsp70 interacting protein)
- ST6GALNAC5 (ST6 N-acetylgalactosaminide alpha-2,6-sialyltransferase 5)
- SULT1A1 (sulfotransferase family 1A member 1)
- TNIP1 (TNFAIP3 interacting protein 1)
- TSC22D3 (TSC22 domain family member 3)
- UFM1 (ubiquitin fold modifier 1)
- VAT1 (vesicle amine transport 1)
- VEGFA (vascular endothelial growth factor A)
- WBP2 (WW domain binding protein 2)
- WIPI1 (WD repeat domain, phosphoinositide interacting 1)

Down-regulated or lower (114):
GRIA2, DTL, PRIM1, BIRC5, MKI67, THBS1, CCND2, DNAJC9, CENPU, CCNA2, CTPS1, NASP, OLFM4, CENPA, POLE2, RRM1, SEPHS1, MCM2, SPP1, MYBL1, NPY1R, ICMT, PLK1, MCM10, DLGAP5,
AURKA, CDCA8, KIF4A, CHEK1, TOP2A, ASF1B, HNRNPA0, FAT1, CDCA3, FSTL1, GINS2, FEN1, UBR7, SRSF1, NREP, CDC25A, LIG1, SMC2, PTTG1, BST2, PCLAF, SFRP1, DHFR, ZNF22, NETO2,
NCAPG2, MCM7, CEACAM1, PRC1, CCN1, TCN1, DUSP6, ADRB2, MYBL2, CDK1, ATP2B4, CD59, TK1, NDC80, KIF20A, CRIM1, PLAC8, MCM6, ECI2, MMP9, MYCBP, NCAPD3, CALM1, MAD2L1, H2AX,
MCM3, HMGB2, PRKCB, MSH6, UNG, TMPO, SLC26A2, TAGLN, PCNA, ZWINT, RACGAP1, SOX4, HADH, TMEM109, CCNF, PRKAR2B, CDKN3, TPX2, SMAD1, MCM5, STMN1, CCND1, MAOB, EZH2, CSRP2,
COQ2, EED, TMEM158, RBBP4, ID1, VRK1, PARP2, EIF4E, CENPE, MATN2, LMNB1, GINS1, TMX1, PXMP2

Gene list: LJP006 MDAMB231 24H-JW-7-24-1-10
